Organism: Homo sapiens
Source: Enrichr library LINCS L1000 Chem Pert
Set type: genes differentially expressed after treatment with a drug or compound
Resource: https://clue.io/

Up-regulated or higher (70):
- ACTL7A (actin like 7A)
- ADAM20 (ADAM metallopeptidase domain 20)
- AGL (amylo-alpha-1,6-glucosidase and 4-alpha-glucanotransferase)
- APBA1 (amyloid beta precursor protein binding family A member 1)
- APEH (acylaminoacyl-peptide hydrolase)
- ARID1A (AT-rich interaction domain 1A)
- ARIH1 (ariadne RBR E3 ubiquitin protein ligase 1)
- ARTN (artemin)
- ATF2 (activating transcription factor 2)
- ATP6V0A1 (ATPase H+ transporting V0 subunit a1)
- BABAM2 (BRISC and BRCA1 A complex member 2)
- BAX (BCL2 associated X, apoptosis regulator)
- BBX (BBX high mobility group box domain containing)
- BICC1 (BicC family RNA binding protein 1)
- BMAL1 (basic helix-loop-helix ARNT like 1)
- BMP10 (bone morphogenetic protein 10)
- BNIP3 (BCL2 interacting protein 3)
- C1orf35 (chromosome 1 open reading frame 35)
- CACNA1I (calcium voltage-gated channel subunit alpha1 I)
- CALCRL (calcitonin receptor like receptor)
- CAPN9 (calpain 9)
- CCDC144A (coiled-coil domain containing 144A)
- CCNA2 (cyclin A2)
- CD6 (CD6 molecule)
- CDC14B (cell division cycle 14B)
- CENPS (centromere protein S)
- CEP85 (centrosomal protein 85)
- CFH (complement factor H)
- CGREF1 (cell growth regulator with EF-hand domain 1)
- CNTNAP2 (contactin associated protein 2)
- COPS7B (COP9 signalosome subunit 7B)
- COPS8 (COP9 signalosome subunit 8)
- CPN2 (carboxypeptidase N subunit 2)
- CREBL2 (cAMP responsive element binding protein like 2)
- CTNNA1 (catenin alpha 1)
- CYP51A1 (cytochrome P450 family 51 subfamily A member 1)
- DBP (D-box binding PAR bZIP transcription factor)
- DDR1 (discoidin domain receptor tyrosine kinase 1)
- DDX52 (DExD-box helicase 52)
- DENR (density regulated re-initiation and release factor)
- DHRS12 (dehydrogenase/reductase 12)
- DMWD (DM1 locus, WD repeat containing)
- DRD1 (dopamine receptor D1)
- DUSP22 (dual specificity phosphatase 22)
- EPOR (erythropoietin receptor)
- ERG (ETS transcription factor ERG)
- ESRRA (estrogen related receptor alpha)
- FMO2 (flavin containing dimethylaniline monoxygenase 2)
- FXYD5 (FXYD domain containing ion transport regulator 5)
- GAR1 (GAR1 ribonucleoprotein)
- GGTLC2 (gamma-glutamyltransferase light chain 2)
- GNAI3 (G protein subunit alpha i3)
- GSTZ1 (glutathione S-transferase zeta 1)
- HADHB (hydroxyacyl-CoA dehydrogenase trifunctional multienzyme complex subunit beta)
- HLF (HLF transcription factor, PAR bZIP family member)
- HLTF (helicase like transcription factor)
- IGFBP3 (insulin like growth factor binding protein 3)
- IGHM (immunoglobulin heavy constant mu)
- KCNA2 (potassium voltage-gated channel subfamily A member 2)
- KLHL21 (kelch like family member 21)
- LLPH (LLP homolog, long-term synaptic facilitation factor)
- NRSN2 (neurensin 2)
- PAX8 (paired box 8)
- PLS1 (plastin 1)
- PPP1R14B (protein phosphatase 1 regulatory inhibitor subunit 14B)
- PTPRC (protein tyrosine phosphatase receptor type C)
- RAB31 (RAB31, member RAS oncogene family)
- SDHAF3 (succinate dehydrogenase complex assembly factor 3)
- SYNE2 (spectrin repeat containing nuclear envelope protein 2)
- ZNF862 (zinc finger protein 862)

Down-regulated or lower (34):
- ACTL7B (actin like 7B)
- ACTL8 (actin like 8)
- ALDH4A1 (aldehyde dehydrogenase 4 family member A1)
- ARHGAP26 (Rho GTPase activating protein 26)
- ARHGAP33 (Rho GTPase activating protein 33)
- BAHCC1 (BAH domain and coiled-coil containing 1)
- BECN1 (beclin 1)
- BTN3A3 (butyrophilin subfamily 3 member A3)
- CEP57 (centrosomal protein 57)
- CLEC7A (C-type lectin domain containing 7A)
- CUL9 (cullin 9)
- DMAC2L (distal membrane arm assembly component 2 like)
- EIF4G1 (eukaryotic translation initiation factor 4 gamma 1)
- EIF5A (eukaryotic translation initiation factor 5A)
- EPB41L2 (erythrocyte membrane protein band 4.1 like 2)
- HBB (hemoglobin subunit beta)
- HUS1 (HUS1 checkpoint clamp component)
- IER3IP1 (immediate early response 3 interacting protein 1)
- LIG1 (DNA ligase 1)
- NAV2 (neuron navigator 2)
- NOX1 (NADPH oxidase 1)
- NOX4 (NADPH oxidase 4)
- NUP133 (nucleoporin 133)
- PLK1 (polo like kinase 1)
- PPFIBP2 (PPFIB scaffold protein 2)
- PPIA (peptidylprolyl isomerase A)
- PTPN21 (protein tyrosine phosphatase non-receptor type 21)
- RERE (arginine-glutamic acid dipeptide repeats)
- TNK2 (tyrosine kinase non receptor 2)
- TRIO (trio Rho guanine nucleotide exchange factor)
- TUBB6 (tubulin beta 6 class V)
- VAMP2 (vesicle associated membrane protein 2)
- ZNF232 (zinc finger protein 232)
- ZNF287 (zinc finger protein 287)

Gene set: CPC020 MCF7 6H-BRD-K11558771-10.0
